Organism: Homo sapiens
Source: Enrichr library LINCS L1000 Chem Pert
Set type: genes differentially expressed after treatment with a drug or compound
Resource: https://clue.io/

Up-regulated or higher (72):
- AAK1 (AP2 associated kinase 1)
- AAMDC (adipogenesis associated Mth938 domain containing)
- ABCC1 (ATP binding cassette subfamily C member 1 (ABCC1 blood group))
- ACSF2 (acyl-CoA synthetase family member 2)
- ADD3 (adducin 3)
- ADH5 (alcohol dehydrogenase 5 (class III), chi polypeptide)
- AGK (acylglycerol kinase)
- AK2 (adenylate kinase 2)
- AKAP13 (A-kinase anchoring protein 13)
- ARHGAP28 (Rho GTPase activating protein 28)
- ARID4B (AT-rich interaction domain 4B)
- ASRGL1 (asparaginase and isoaspartyl peptidase 1)
- ATF2 (activating transcription factor 2)
- ATN1 (atrophin 1)
- BAHCC1 (BAH domain and coiled-coil containing 1)
- BET1 (Bet1 golgi vesicular membrane trafficking protein)
- C2orf72 (chromosome 2 open reading frame 72)
- CACTIN (cactin, spliceosome C complex subunit)
- CAPN10 (calpain 10)
- CAPN6 (calpain 6)
- CCND2 (cyclin D2)
- CCT6A (chaperonin containing TCP1 subunit 6A)
- CD3E (CD3 epsilon subunit of T-cell receptor complex)
- CDC42EP1 (CDC42 effector protein 1)
- CDH3 (cadherin 3)
- CENPN (centromere protein N)
- CEP76 (centrosomal protein 76)
- CLASP2 (cytoplasmic linker associated protein 2)
- CLEC4A (C-type lectin domain family 4 member A)
- CLN5 (CLN5 lysosomal BMP synthase)
- CRB1 (crumbs cell polarity complex component 1)
- CTAG2 (cancer/testis antigen 2)
- CYP1A2 (cytochrome P450 family 1 subfamily A member 2)
- DBP (D-box binding PAR bZIP transcription factor)
- DMPK (DM1 protein kinase)
- DOCK9 (dedicator of cytokinesis 9)
- DUSP7 (dual specificity phosphatase 7)
- EI24 (EI24 autophagy associated transmembrane protein)
- EIF1AX (eukaryotic translation initiation factor 1A X-linked)
- ELP4 (elongator acetyltransferase complex subunit 4)
- ERBB3 (erb-b2 receptor tyrosine kinase 3)
- ESR1 (estrogen receptor 1)
- FRS2 (fibroblast growth factor receptor substrate 2)
- GAPDH (glyceraldehyde-3-phosphate dehydrogenase)
- GBE1 (1,4-alpha-glucan branching enzyme 1)
- GPER1 (G protein-coupled estrogen receptor 1)
- GZMH (granzyme H)
- HEMK1 (HemK methyltransferase 1, mitochondrial release factors N(5)-glutamine)
- HIC2 (HIC ZBTB transcriptional repressor 2)
- HS2ST1 (heparan sulfate 2-O-sulfotransferase 1)
- HTR3A (5-hydroxytryptamine receptor 3A)
- HUS1 (HUS1 checkpoint clamp component)
- IL6ST (interleukin 6 cytokine family signal transducer)
- INE1 (inactivation escape 1)
- ITPR1 (inositol 1,4,5-trisphosphate receptor type 1)
- KRT10 (keratin 10)
- MAP2K2 (mitogen-activated protein kinase kinase 2)
- MAPKBP1 (mitogen-activated protein kinase binding protein 1)
- MEIS3P1 (Meis homeobox 3 pseudogene 1)
- MNAT1 (MNAT1 component of CDK activating kinase)
- MT1G (metallothionein 1G)
- MTMR7 (myotubularin related protein 7)
- NBR1 (NBR1 autophagy cargo receptor)
- NCR3 (natural cytotoxicity triggering receptor 3)
- NOTCH1 (notch receptor 1)
- NPAS2 (neuronal PAS domain protein 2)
- NVL (nuclear VCP like)
- RAB11FIP2 (RAB11 family interacting protein 2)
- SMNDC1 (survival motor neuron domain containing 1)
- SYNE2 (spectrin repeat containing nuclear envelope protein 2)
- TRIM13 (tripartite motif containing 13)
- XK (X-linked Kx blood group antigen, Kell and VPS13A binding protein)

Down-regulated or lower (46):
CEBPE, PAK6, EGFL6, HSP90AB1, KCTD12, COL8A1, ESRRA, GRIN2C, APC, BEX4, ZNF821, CREBL2, CYLD, EED, ZNF862, NTRK2, CNIH1, SESN1, F8, DOCK6, IFT74, COL18A1, SCP2, DNAL4, CES2,
ACTL7A, CAMK2A, CEP97, SGCB, CALCA, ZNF451, HS3ST1, ICAM1, CTNNA1, HOXA10, ATP5MJ, FKBP4, PUM2, LAMA3, OR10J1, CIB2, ZSCAN2, BZW1, BSPRY, ICAM3, KLHL21

Set: CPC006 MCF7 6H-akti-1/2-9.1
